Organism: Homo sapiens
Source: Harmonizome dataset Tahoe Therapeutics Tahoe 100M Perturbation Atlas
Set type: drug perturbation
Association: gene-drug perturbation associations by differential expression of gene following drug perturbation
Measurement: gene expression by RNA-seq

Increased expression (100):
NKD1, TNS3, NAV2, HDAC4, CDH13, ATXN1, MAML2, AOPEP, PLEC, SRRM2, SLC2A1, PPFIBP1, RUNX1, HSPA8, PDE4D, RAD51B, MYH9, EXOC4, ACTG1, SPATA13, SLC1A5, RERE, ZBTB20, MYCBP2, MGAT5,
DST, EIF4B, ITPR2, HNRNPA1, ROBO2, CMIP, KIZ, KRT18, EIF1, AGAP1, ZNF638, NSMF, PROX1, TRIO, SMAD3, BCAS3, TBC1D22A, TBC1D8, BPTF, APP, LPP, NUMA1, EEF1A1, TTC17, IMMP2L,
FLNB, NEBL, OGA, SETD5, SMOC2, CEMIP, LRBA, SERPINE1, SMYD3, KRT8, NONO, SHB, LUC7L3, RASSF6, MPRIP, MBD5, SNTB1, SEPTIN9, PRRC2C, SERINC5, MSI2, ANKRD11, PATJ, VGLL4, NACA,
PCCA, ITGB4, GMDS, KMT2D, EIF4H, IGF1R, RABGAP1L, ACTN4, NCOR2, TRAF5, TNRC18, OGT, CDK13, EEPD1, CDC42BPA, N4BP2L2, HDAC8, EPHB2, CEP250, FRAS1, ARL15, CUX1, ERC1, EPB41, SPTAN1

Decreased expression (100):
HSP90AA1, GAPDH, HSP90AB1, SLC2A3, VIM, LDHA, TOP2A, ENO1, PABPC1, PTMA, HSPD1, GBE1, TUBA1B, RPS24, TMSB10, ANLN, NDRG1, HSPA5, SMC4, HMGA1, PHLDA1, RPLP1, RPLP0, YWHAB, RPS8,
POTEF, CALM1, DDIT4, TPT1, CBX3, S100A10, TMEM123, RACK1, HSPH1, HSP90B1, PDGFA, FTL, RPL12, PKM, PFN1, ZFP36L1, CALM2, HMGB1, KPNB1, ANXA2, MT2A, ARL6IP1, SNX9, LOC102724023, RPL7,
VDAC1, ERRFI1, DSPP, ESYT2, CCT6A, ARF4, CTNNB1, TPI1, CCT4, GNAS, FOSL1, RPS19, SLC25A5, UBA6, ACTR2, H3-3B, PNRC1, RPS5, IER3, CENPF, RPS2, RPL5, YWHAE, KDM7A, CCT8,
MORF4L2, PTGES3, RBP1, IPO7, EZR, AKAP12, CCND1, KRT19, RYBP, PSMD14, RPS25, NUCKS1, RBPJ, P4HA1, PDIA3, TFRC, KLF6, ERO1A, SEPTIN7, VCL, UFM1, RPL27A, RPS13, BHLHE40, EIF2AK1

Set: Cabozantinib (S-malate)_SW480
Cabozantinib (S-malate) perturbation in SW480 cell line (Tahoe Therapeutics)
